AC124789.1-ASO_G0260833_06-DEGs (part 3 of 3)
Homo sapiens, Enrichr library FANTOM6 lncRNA KD DEGs

Set type: genes differentially expressed after knockdown, knockout, mutation or overexpression of the named gene
Resource: https://fantom.gsc.riken.jp/6/

Down-regulated or lower, continued:
DHX37, SDC4, RPS6KC1, RNF213, USF1, HDGFL2, FAM120B, PC, GTF2IRD1, ORC1, CEP57L1, CYC1, CCDC80, NCEH1, NCAM2, MND1, CUL2, ENOX2, RSPH3, ATG13, NR2F1, AFDN, CAPN2, HAUS5, SPC25,
COA3, SH3GLB2, SAXO6, WWOX, CCDC22, RBFOX2, TRNAU1AP, ZNF486, POP4, TEDC1, ZNF561-AS1, ALKBH3, CARS2, CCDC68, EEIG1, MYCBP2, DNAAF11, SEC22A, SCOC-AS1, FADS3, HYCC1, GFM1, LOC105373378, UGT8, RAB15,
GPR180, LOC728554, DENND1B, UBR1, UGP2, CDC25C, PPFIA1, CAMSAP2, TK1, VPS13D, ZNF532, PFN1, RPL22, CASP12, PRR16, CERK, DPY19L1, NEK7, B4GAT1-DT, PDE9A, ATP6V0E2, XYLT2, WIPI2, CASP4LP, WWP2,
AFF3, LUC7L2, FGD6, CEP72, ACIN1, SCMH1, RPA1, POC1B-GALNT4, RXRA, ZNF518A, XNDC1N, DOT1L, DPY19L2P2, DPCD, BRI3BP, ABI2, MTFR2, SCP2, SERPINB7, PANK4, CDT1, CCNB2, ID3, TAGAP-AS1, MKS1,
AAGAB, KALRN, PPP1R12B, NDUFA7, IPO11-LRRC70, METTL16, FTO, C3orf70, SV2A, EEA1, UBXN2A, HS3ST5, TMEM43, POC5, SMAP2, TMEM9, CEP192, NQO2, RPA3, PAK4, AKR7A2, NUP155, RPL13P5, ERICH6-AS1, MB21D2,
CHST11, CEP162, GVQW3, BCL7B, KIZ, KCTD3, MAP3K14, TFEB, CENPS-CORT, OIP5, MIB2, RAB38, PIK3C2A, TOP3A, SLC20A2, SPATS2, ZNF573, METTL15, MGMT, SH3GL1, PLXNB3, MRPS16, C6orf141, ARL6IP6, ADAT1,
SMIM10L2B, PHACTR2, MIR31HG, PLCXD3, PRRT3, NTAN1, SLC12A2-DT, AMPH, CPS1, TBX15, GLI3, CDK8, ZNF613, PCCA, NKTR, GPR137C, F3, VAC14, ZBED4, LOC100419170, HSD17B2, KIFAP3, BNIP2, VCL, H2AC7,
PITX1-AS1, LINC01397, FNBP1L, HNRNPA2B1, SPTAN1, ARID1B, CDH13, CENPM, MTCL1, HAUS3, NSD1, TBXAS1, SGCD, GCA, KIAA1614, ZNF710, CDK20, ABCB10, HIF1AN, H2AC6, AP4S1, TRAF2, SERINC2, AAMDC, WDR25,
CCDC102B, RALGPS2, ASIC1, CHST3, NDE1, UBR3, PPIL2, TEAD1, BMP1, DMWD, ETV6, GLIPR2, SLC25A10, FKTN, JUN, UCHL5, CTNNAL1, NDUFB2, TAF3, LPGAT1, SLC35C1, FENDRR, WIPI1, MTX1, CTSL,
RNLS, SPECC1, PACS1, ANKRD23, MICU1, COTL1, FIRRM, CCNYL1, PASK, RABGAP1L, SLC8A1, THOC1, H1-4, WDFY2, APCDD1, SLC16A1, COL15A1, KRCC1, ARL1, ZNF605, CHKB-CPT1B, MAPKAP1, STIM1, SSX2IP, GINS1,
VASH1, HSD17B12, ZNF100, CWF19L2, FBXO25, CHTF18, PDE1C, NUSAP1, TFDP1, NUDT6, STOML1, MTIF3, FADS1, GNG12, MRGPRF, ZNF700, HEATR5A, ASF1B, SLC25A40, ZFP36L2, LMF1, ALG14, LMTK2, DUSP19, CCDC149,
NPRL3, PDCL, ZNF18, H2AC13, FNTB, SLC48A1, RAB30, ZFHX4, MESD, RAD51AP1, ANPEP, SH3RF1, SP100, DCLRE1A, DFFB, RABL2A, RFC1, MGST2, TTC7B, LSM6, EVL, ZNF385D, CRACD, FLJ12825, DISC1,
H4C11, GSDMD, CPA4, CDK16, PBRM1, SKP2, JPT2, FOXN3, GFRA1, DCAF1, ZNF66, OSBPL3, NDUFA9, MCTP2, UBE2I, HAUS7, LTBP2, CDC14B, TASOR, PSG2, MAP3K3, SYMPK, MED30, CEP295, GPAT3,
MLH3, ZNF680, NHSL2, ZNF43, EXOC2, FARP1, MAP2K3, MATCAP1, NECTIN2, TAFA5, STX18-AS1, PMF1-BGLAP, ZDHHC7, STAU1, TTC31, CYB561A3, RBBP5, QRICH1, ANKRD27, DPP8, ROR1, RNASEH2A, TULP3, ZC2HC1A, TSPO,
CTU2, RCN3, WDR1, LYSMD1, PIGM, SLC17A9, YWHAQ, H3C15, REEP3, TPST1, LPIN1, ANAPC1, TRIM68, USP13, ERP44, PDCD11, ABLIM3, TENT5B, NAPA-AS1, PDE8A, KIFC1, RFFL, PFKL, NUCB2, PARD3B,
MEST, TRPA1, TBC1D22A, VSIG10, CDHR3, ZNF235, USP25, ZNF133, GIT2, WRN, ADAM17, CAMSAP1, GOLPH3L, CPQ, SAMD15, ARHGAP17, ASPSCR1, PXN, LARP1, BMPR1A, B4GAT1, CEP43, COL8A1, GNPDA1, TRIP13,
UBR5, SCD, KDM5A, GLCE, TSEN2, CDK15, GPS1, C9orf85, CDH11, COL18A1, LITAF, CUX1, ADIPOR1, STRN3, TBC1D1, TTC7A, NAP1L4, WWC2, OBI1, EXOG, KLHDC10, TMEM62, RHNO1, FXR1, IGSF8,
EVA1A, ABHD6, ELAVL1, ZFHX3, HEATR1, GRK3, R3HDM1, TMX2, PPP2R1A, MLEC, TENM4, SAMD4A, AKT3, FHIT, CDK2AP2, PRIMPOL, TIGD5, DEPDC1B, SORT1, BTD, RPL39L, ASB8, HSPD1, RIMS2, PINX1,
MTMR9, PDGFRL, COL23A1, SLC4A4, ZNF793, DPY19L4, BICRA, CXCL12, MYBBP1A, ING5, TMEM237, AP3S1, CCDC88A, CYP17A1-AS1, RTEL1, COQ3, PTK2, DENR, PRPF6, PIK3CB, CAMK2D, KLHL7, MYLK, SLC4A1AP, FERRY3,
PIK3R3, CLMP, NIPBL, NOS1AP, TAF8, ADD3, TFDP2, EMG1, LSM14A, NDUFB5, RAB4B, TPRN, SPECC1L, CDH4, GLI1, BIN3, WDPCP, GCN1, BEND7, PIN1, PPP2R5A, MEGF6, SETD5, PNMA8B, NLGN1,
NT5DC2, TRAIP, TDRD3, NLGN4X, ALDH3A2, UBE3B, RAB1B, LOC100288637, G0S2, PRKAA2, ODAD2, STXBP5, NEAT1, SH2D5, BCAT1, DRC8, TWIST2, PARPBP, ELMOD1, FAM114A2, TAF1B, EIF2B3, DTWD2, IMMP2L, FBLN7,
PPCDC, H2AC11, CDH2, OXCT2, VAPB, ARF3, CFAP97, HSPA5, EBF1, SYNJ2BP, EEF2K, WWC1, APOBEC3B, TRRAP, EXOC7, PNKD, RASSF7, RIBC2, ACE, MTR, PEF1, LBR, CENPL, CDR2, TNC,
ZNF75D, ENGASE, SAMD12, GPALPP1, SPOP, SDF2L1, WDR73, TCTN2, CARMIL1, IFT172, PAFAH1B2, RPE, CADPS2, CEP85, NCBP1, FBXO9, CSNK1G1, MAN2B1, NPLOC4, ETS1, PRKCZ, ZFAT, THY1, NLGN2, PDIK1L,
P2RX7, CCL28, PDE3B, ATAD3A, ATN1, ERGIC1, TEKT4P2, VAT1L, MID1, POFUT2, TTLL1, HAT1, ARHGEF5, MLPH, GOLGA4, STK39, NR2C2, MRPS34, CAST, ACTR2, SIRAL2, EEPD1, RNASEH2B, MPI, CTNNBL1,
PRRC1, SEMA3C, ABCA7, LIN52, FAM66B, PROS1, OPA3, PIP4K2A, GPR39, DUSP22, CCBE1, LRCH4, THSD7A, PCID2, MGAT2, GHITM, TAF11, SGO1, HACD2, BTBD9, DAZAP1, ATP8B1, C4orf36, CLCN5, TGFBR2,
NUP88, DEF8, POLN, MRAS, NIPA2, LOC401312, SMAD9, EXOSC10, CHAF1B, USP47, MLXIP, DTNB, POLK, TCAF2, MICAL3, E2F4, C1QBP, MEAF6, FGGY, BBX, CLIP2, C19orf12, NAV2, HOXD10, TMEM255B,
CD99L2, KCNIP3, RBM14, ELMO2, UNG, RTEL1-TNFRSF6B, H4C16, MTMR12, LPXN, THBS2, SH3YL1, PIK3CD, GPD1L, CHFR, GGA1, INTU, MAPK7, SPAG16, SLC41A2, HAUS6, BDH1, PARP12, TRIM62, CENPU, ADAMTS14,
SDHAP1, UBE2F-SCLY, ELF4, ELOVL2, SCFD2, RBMS1, PIGU, TBC1D8B, TMEM39B, RNF182, FAM13A, IGFLR1, CENPC, TMEM181, ABHD5, APOLD1, USP34, NAV1, NTM, TUBB6, PRECSIT, CMSS1, GEMIN4, FN3KRP, MGRN1,
SESTD1, SMC2, TRIOBP, PEX26, MCTS1, SMC1A, SPRY4, HM13, ELP4, CAPZB, USP10, R3HDM2, GNAZ, FANCB, PRRX1, THEM6, POLE2, ANAPC5, RMDN1, ITGB1, EFL1, MACIR, MCM10, PSG6, TPD52,
EPHB4, STXBP1, PPP3CB, MMS22L, ARFGAP1, FLVCR1-DT, SCN8A, BOD1L1, POLD1, RNFT2, KIF18A, HMGB2, BMPER, STS, SLC23A2, ALG10, CPSF2, SHB, INTS1, CDCA3, QDPR, CNOT12, MRTFB, RPP40, KIF4A,
AKT2, NELFE, OSCP1, DDAH1, STK26, TPM4, PHF11, IQCK, DEPDC1-AS1, ANGPTL2, PSG1, RAB11FIP3, POLL, SPSB1, FAM151B, ALYREF, MFSD6, DGKD, TRPS1, ACP6, H4C3, SPIN1, HCLS1, SKA3, BOC,
RARS2, ROR2, PIGQ, HJURP, PDGFRB, DNAL1, AGFG2, USP32, QSOX1, C1orf94, FILIP1, MPP1, WASHC5, CEP164, MAP4K3-DT, TCN2, H4C8, TEAD3, PELI3, SEMA4F, ST6GALNAC5, FAAP24, NTN4, RAB3IP, RCAN1,
MGAT5, CAMKK2, INSYN2B, CDC6, AP1M1, TBC1D5, RABL2B, SPRYD3, RGS20, H2AC21, MACROH2A2, KLHDC1, LGR4, CHUK, ANXA2, DNA2, LINC02166, HEMK1, AKAP13, PIMREG, LONP1, DCAF4, NCAPD2, FCHO2, ZRANB3,
KIF23-AS1, GMDS-DT, MED14, IRAK4, PMS2P4, TRAP1, GNB5, PLEKHM1, NIPAL3, CENPE, AKAP7, TP53I11, SUSD5, SMTN, ANKRD11, YWHAH, MBOAT1, OLFML1, TTLL4, PDSS2, GTF3C5, MPP3, RMI2, YIPF2, SLC68A1,
ZZEF1, RAB3B, COBLL1, FYN, ZNF44, MCM9, EMP2, SPATS2L, PRSS23, ICA1L, C1orf21, LENG1, SRBD1, MCRIP1, MNAT1, SVIP, DNAAF10, ERCC4, ITM2C, DNAAF4-CCPG1, ECT2, TGOLN2, SLC39A3, USP12, FECH,
DICER1, TRIQK, JHY, MEMO1, ZNG1B, AACS, FST, CWC27, SLC7A11, FER, WDR12, ADK, ACER3, IFT70A, FNIP1, ATPSCKMT, FUT8, FOXF1, H2BC12L, INTS2, PTGER3, PID1, ALCAM, DGKH, DAB2IP,
SHKBP1, EPAS1, MMACHC, ANKAR, SLIT3, TMEM117, SEPTIN8, UBE2T, TCEANC2, PRRT2, PDE7A, SCLT1, TRHDE, MCPH1, TTBK2, ZNF362, BOLA3-DT, CRACR2A, ZBTB4, HPRT1, ELMOD3, ATF6B, SRSF7, SH3BP5, SAMD9L,
ZNF695, SLC30A9, DIP2B, OSTC, TMSB4XP4, STMP1, DTD1, RPGR, NRP2, UBA5, EXOC4, TOLLIP, LRP11, ALMS1, CHRM2, HSPB8, UBE2Z, SIRPA, GOLIM4, KCNC4, SUSD1, YLPM1, SEC16B, ATF7, PISD,
EPS15L1, GPR75-ASB3, CYTH3, PCNX2, SFMBT2, SYTL4, MRPL58, ATP10A, ITGA8, STARD3, GOSR2, FANCD2, FHIP1B, STIL, STXBP6, CAMKMT, KATNB1, IGDCC4, EPB41, TPD52L2, VAV2, MBP, MTREX, FMC1-LUC7L2, ATL1,
PELI2, SLC8B1, PARD6G-AS1, DOCK7, HIBADH, GPT2, RFWD3, LHFPL6, PDAP1, RAP2C-AS1, NCALD, ACTG2, PPARG, SLX4IP, TUBB4B, ARRDC1, H1-2, CHID1, PIGS, CNN1, COQ9, EML4, ENTPD5, LSM4, POLR2J2,
RMDN3, PDGFC, C6orf132, GINS3, DENND4A, CRLS1, MMAB, ALPK2, GMPS, B4GALT2, RRP12, CHAF1A, CDC25B, CKAP5, RGMB, OTUD6B, IDH3G, DNLZ, PEAK1, ROCK2, DSN1, CCNA2, ABCA3, ZNF724, ANP32A,
FEZ2, EXOC6, GDAP2, HACD4, ZNF248, KCNAB2, PDIA5, MCM4, TRIM44, MAPRE1, AP3B1, PDPK1, APOO, TROAP, REV3L, ANK1, REPIN1, CAMK4, TCEA3, TRIM24, PTRH1, CENPS, CFAP410, RAB43, DDR2,
BMAL1, NBR2, MAP3K5, DHFR, ZC3HAV1L, SMG5, AMOTL1, SERBP1, PPP1R37, ZNF70, FBLN5, ARFIP1, HIPK2, LHPP, CCPG1, APH1B, NBEA, TICRR, FOXM1, GBA2, ADCK1, DNAJC7, HTT, ANGEL1, C21orf58,
AMN1, ADM, CHST15, TTC39C, AHDC1, ALDH18A1, SPTLC3, NDST1, SPACA9, ABCC9, TET1, PSCA, ZNF530, LTBP4, TRUB2, NDFIP1, NCOA6, UBE4A, PEX14, CFAP54, FUNDC2, ZNF112, PCLAF, COLEC12, CENPI,
HOXA6, KIF9, BIRC5, OGG1, COCH, NPHP4, MKX, BCAR1, TAPT1, ACTR1B, MINDY2, MED24, FGFR1, MAP1B, SLCO3A1, TMEM167B, HMBOX1, TIMM22, PTPRF, L1CAM, FLT1, ULK4, ILF3, CLIC4, PHAF1,
TMSB15B, ATXN7, S100A10, FOXP2, IFNAR2, STAG1, XRN2, TMPPE, TMEM245, UMAD1, NOTCH1, B4GALT4, MIR638, ARHGAP39, SLC19A1, H1-0, PTER, RAPGEF1, BEND3, ZNF492, DBNL, METTL2B, CCDC6, VDAC1, RFC3,
SCD5, DDX1, IL15, CCDC144BP, RFC5, FBXO16, AGO2, PRPF31, QTGAL, RPS6KA3, CASC2, TUT4, C9, ANK2, C19orf47, GLRX3, SEMA6A, HPS4, LINC00654, SNX29, ZNF611, TXNDC16, PAPSS1, PEX11B, WDFY3,
NFIC, RAB28, PCSK5, POLR2J3-UPK3BL2, ANKRD33B, MDM4, LMOD1, ENAH, PJA2, SRPK2, GSTM5, ENOSF1, MBNL1, CAD, PCDHGA7, VKORC1L1, LRRFIP2, ELMOD2, DNAAF9, LRSAM1, SLC9A9, PSG8, PCDHGA10, ZBTB17, MOXD1,
CPNE7, RMND5B, SMYD3, UNK, EXT2, RASA3, SLX9, CLDN22, SH3RF2, ZDHHC3, ZNF254, NUP107, MEIS2, ZC3H6, ARHGEF39, HTRA1, MXRA7, LNX2, LYPD6, LOC122539212, SNAI2, TNPO3, TMEM63A, AVEN, SMARCA2,
WAPL, DNAJC13, MALAT1, NEIL3, CHEK2, PCYT2, TMEM50B, MYPOP, APBB1IP, PRKG1, ASAH1, EXOSC8, DENND1A, SYNCRIP, POC1B, EIF4E3, MYO9A, PKMYT1, SLMAP, TNS1, FAM111B, CDCA7, ZNF736, CEP128, BTBD19,
C4orf33, NUP85, ELFN1, LRRC45, RTF2, ASTN2, DNMT1, CMC1, RUBCNL, BNIP1, ATPAF2, PARP1, PGGHG, QPRT, CNTLN, SFMBT1, PCSK9, IMMP1L, IL17RD, TMEM135, MXRA5, ATPAF1, GRIA3, VANGL1, GIGYF2,
PRRX2, SYDE1, STK24, ADI1, ATXN2, MAML2, PIGO, CAPZA1, MTPN, MLLT3, SULF1, ODF2, UQCC1, SEPTIN9, DGCR8, ANKRD29, INPP5B, TCF25, FICD, GOLGA2, PRR12, PLOD2, PTK2B, CDK19, USP54,
LRRC28, LRRC20, AUH, ATG10, CRYBG3, ATP11C, MRTFA, CASC11, MAP2K1, CRADD, DNAJC6, GLYATL2, IGFBP7, GFPT1, BCL2, TENM3, AK9, IGF2BP2, ZNF184, EWSR1, PTPRA, LIMS2, JAM3, TSPAN31, EIF4EBP1,
VPS29, CLPTM1L, TDP1, DARS1, SWI5, UBE3C, E2F8, PXDC1, ABHD17C, ATP11A, DYM, MGAT5B, RFNG, DIP2C, PITPNM3, EMSY, ACTN1, VWA8, MAP2K5, DIS3L2, ASPM, DIAPH1, ANTXR1, NSUN5P1, MOK,
KATNBL1, LIMK1, XRN1, MDC1, SBF2, DMXL1, PHRF1, MON1B, ITPR3, AXIN2, NOD1, XXYLT1, LOC101927178, DZIP1, MET, IBTK, CDK5RAP2, OSBPL10, GCNT1, CLYBL, FAM86DP, C5orf15, PIGN, SESN3, MTAP,
GRAMD4, GLI2, PHKB, SP2-AS1, HIVEP3, UBTD1, FARSB, PKN2, VAMP7, ST3GAL2, CLN6, RGCC, MAP3K4, TRAF3, PCNX3, TMEM165, KIF15, TMEM154, ZNF687, CEP152, ATP6V1E1, IFFO1, PKD1, MICA, SLC35D4,
NMT1, GPATCH1, DNM2, TBX5, PAK3, NME5, HNRNPH3, PLCB4, DNAAF4, ST3GAL4, GBE1, NEDD4L, NNT, ADPGK, E2F2, RRM1, HMGN3, PTGS1, SKI, CDK10, ARMH3, LDLRAD3, MAP3K7, SAMD1, MAP3K11,
SEC23B, RPS6KB2, TMEM260, ACTB, FAM219A, ECPAS, FBLN1, DNM3, BRF1, UBALD1, ADAM12, ARL17A, LSAMP, DHRS4, NEK1, PPP3CB-AS1, MYCBP, GALNT6, ZNF566, RTN4IP1, SNX18, MAMSTR, CYP20A1, FBXO5, EFCAB7,
CCDC121, PRIM2, CBFA2T2, PPARA, SLC39A14, KCTD7, MYEF2, ACTN4, TNKS, NFYC, UXS1, GLG1, NLGN4Y, BCL2L2, PRKCA, RAB33A, PTPN9, RASAL2, TIMM9, ZW10, ATP1B3, POLD2, NACC2, CNST, COL4A2,
PSMB2, MSH5-SAPCD1, SPARC, MAGI1, SLC39A11, ETV1, AMDHD2, LINC00856, PLSCR4, RAB8A, CDC27, ZBTB47, SMYD5, UCHL3, NPTN, XPO7, LMBR1, LINC01775, SAP30BP, GPD2, RAD18, RBM19, THRB, CKS2, BRD1,
EBF3, TMEM168, ORMDL3, CACTIN, TBC1D12, GAB2, DOCK2, PFKP, NBEAL1, ANTXR2, MTA1, STK32B, SLC4A3, SCRN2, ZNF81, PCDHGB3, ERI3, PEDS1-UBE2V1, BACE1, SEMA3A, MINK1, POSTN, RCOR1, PSG5, NLN,
PSMC3IP, MAPK8, H1-3, CASK, CTIF, AP3D1, SERPINH1, NCAPH, SLC36A1, NCKAP5L, SACK1D, WNT5B, NXPE3, HERC4, OPCML, TBC1D10B, BBOF1, PVT1, SLC25A11, PIP5K1C, RPS6KA2, PKP4, GPSM1, LMAN2L, AP4B1,
STK11IP, TMEM143, TIMM21, ZHX1-C8orf76, LOC100422399, LRCH3, KLHDC4, POLQ, PPP1R3F, CHPF2, KRT34, APPL2, AGPAT3, ZNF449, PGP, RNF121, TRIP12, POP5, ARHGAP18, VEGFC, ATP6V0A2, KIAA1217, ADAMTS15, ZNF730, SLC4A8,
DHRS4L2, MIR924HG, CST3, TTC28, H2BC18, UBA6, ANKRD44, CLTB, IER5L, PDIA4, ITGA6, TMEM44, ATP9A, FOXP1, RAP1GDS1, KCMF1, DALRD3, LRRK1, RIC8B, RAB2A, STT3B, APBA1, RAI14, LMBR1L, POLD3,
ADAM19, MEF2B, NSUN6, PSG4, NME7, SSBP3, ZFP36L1, PSD3, DAGLB, CCS, CASP8AP2, ISY1, HHAT, NDUFV1, MYO9B, EFCAB6, QTMAN, TTC27, MBNL3, POLR3K, ATG4C, HERC1, EPHB1, B3GLCT, LINC01572,
AOPEP, TRIM26, PLEKHG5, NAA35, MCM3, SLC2A10, KAT8, PIR, ALDH4A1, SNX30, PLEKHG1, CUL4A, DPH3, SMARCAL1, ZNG1C, PPAN-P2RY11, GNPTAB, ERMARD, RALGPS1, LAYN, INKA1, DYNC2I2, PXMP4, ETHE1, TES,
SLC25A14, TECR, PLA2G12A, BBS7, DIDO1, SH3PXD2B, DRG2, ZNF506, MAP4, ANKRD36, TACC2, NFIB, MSH2, CENPF, TDRP, NAA60, NFASC, ARRB1, EPN2, KIAA0586, MTG1, LOC154761, GLTP, WDR90, ELOVL5,
H6PD, TTC3, PALM2AKAP2, EXOC6B, TMEM67, TTYH3, PARP14, MRPL13, DOLPP1, PNKP, ZNG1E, CDK6-AS1, SLC11A2, OGDH, ECEL1P2, C6orf120, RABEP2, RAPGEF2, DISP1, RAB11FIP5, ME3, POFUT4, ZCCHC4, PRMT7, TRIM7,
ATRN, ST7-OT4, ADAMTS12, RASGRP3-AS1, ZDHHC21, LCMT1, ZWINT, TRPV4, ZNF747, SELENOW, KIF26B, SRPRA, MAP4K3, NEO1, SLC45A4, MICALL2, NPEPPS, VPS37A, SPRY3, GALNT14, SLC35A1, DBI, FAM3C, TMEM127, SOX6,
MASP1, POLR3F, SLC7A14, IRAK1BP1, GALNT11, POLA2, KCNS3, ERLIN1, LINC01503, PLEKHM3, MIR301B, NCBP3, DHX29, PHTF2, FAM110A, SPRED2, CAPRIN1, SLC29A2, TMEM234, NAA15, CENPK, FAM86EP, CRTAP, MPND, ZFYVE28,
IGFBP4, IRAK3, ZHX3, CEMIP, MMP17, NIBAN1, NVL, SLC41A3, ZNRF1, SLC66A3, UBXN11, KANTR, VBP1, ANKFY1, DCUN1D4, SHMT1, PPIH, DNAJB12, HEG1, VPS13A, HERC3, SLCO2A1, ZMIZ1, SRGAP1, ATP6V0D1,
SLC27A1, DYNC2LI1, LOC105369209, NDUFAF2, SEMA5A, NCS1, NAALADL2, POLA1, CTPS1, ISOC2, SH2D4A, CLCN6, MEAK7, MRPL16, KCNK6, CCZ1B, EHBP1, ALDH7A1, ZNF674, LARP1B, EPHB2, PHKA1, MKRN2, PDCD10, ALPK1,
FGF1, HADH, IMPACT, TSTD2, ZNF445, CIAO1, DROSHA, TGFBR3, NEK10, AP2B1, RPS6KL1, CACNA2D1, SYNJ2, BRD3OS, CTDP1, RPGRIP1L, C5, SCIN, GTPBP3, MITF, VPS50, SLC44A1, LINC00665, MAPK9, GPBP1L1,
DCLK1, NHSL1, LRCH1, CDK2, ATP2B4, SLC6A17, NPAS2, INIP, STX8, HMOX2, ISY1-RAB43, KPNB1, EFR3A, PTPN13, AIG1, BCAS3, PKNOX1, USP46, TRAK2, NFIX, RPTOR, GNAI2, ABCC4, PDE6D, PRKDC,
B4GALT7, ST6GALNAC6, PCDHGA3, LDB2, MARCHF9, PAX8-AS1, LEF1, MAN2A2, NDRG3, TEDC2, SHCBP1, STIMATE, SERPINB6, TXNDC5, RAB10, BCR, HSPG2, ATXN1, PTPRG, TTLL7, ITGAE, PRKG2, ALG11, PABPC1L, MAP4K4,
MEOX2, RNPEPL1, RRM2, NDUFB4, ADAMTS1, PIGA, NGF, KDM2B, NRGN, XRCC5, MPV17L2, VEZF1, WFDC1, HAUS8, TSPOAP1, RSRC1, LINC01852, COL21A1, PKIG, CMKLR2, RABL6, FMN2, TEAD2, PTS, POLR2I,
NRAV, PRKCE, DPYSL3, KLC1, DCTN5, TAOK3, S100P, GABPB2, MTCL2, AHNAK, ETNK2, SGPL1, SUPT20H, SOCS1, AGL, CDC42EP3, ZNRF3, SNAP25, SNX5, ADAM23, PRC1, NID1, CSRP1, CCDC91, TEX29,
SFXN4, TRERF1, DCAF8, ABCC1, GMEB2, RNF13, HDAC4, LNPK, NRP1, PCYT1A, CHAC2, EXOSC7, ADD1, C11orf58, TRAF5, WDR45, DNAJC1, TTC21A, CELF1, CTSC, OXTR, KPNA2, CRTC3, KLF2, KHSRP,
BPTF, MOCOS, WFS1, FLI1, RHEB, AP2A1, FRS2, TAP2, PACSIN2, SLC9A8, PRR4, ZFPM2, PSRC1, ARMC9, MCCC1, KCNK2, KPNA6, XPO4, ZC4H2, CUEDC1, PER3, ARMC1, ATE1, AP2A2, PAQR5,
CNN3, ATF6, KIF20B, HELLS, LOC101930071, FAM20C, RRP15, MIPEP, TNRC18, ARHGAP28, EXOSC9, LIG3, ATXN10, MED25, ITGA11, UGGT1, NUP214, HECTD1, CNN2, LRRC23, PWWP3A, H2AC20, TREX2, NAA40, PSD4,
IMPA2, STAM, NXN, ALAS1, BUB1, SUN1, CNOT1, ANLN, CRIM1, FAR1, BCAP29, ME1, ELP6, RAD54B, DECR1, SORD, TAGLN, SPICE1, PDLIM7, GADD45B, CENPO, AP5S1, TASP1, LARGE1, H2BC21,
FANCI, WIPF1, DMC1, CRYBB2P1, CCDC125, VPS13B, CBR3-AS1, EIF4G3, KDELR2, DAAM2, DLD, JAZF1, CLEC16A, FANCL, SAP130, EIF4E, XRCC3, PSMB10, PRXL2A, COL6A1, THSD4, CHST12, STYX, NT5DC3, GAS1,
H3C13, RAD54L, TTC23, PPTC7, SP2, PEA15, MYBL2, DNM1, CPPED1, HLTF, TMEM53, ZNF90, LOC105372522, LONP2, PPIC, SLITRK5, GTF3C2, ALG10B, KANSL3, CREB3L2, ISOC1, BCL2L2-PABPN1, MRPS12, ERCC6L, ARID2,
NFE2L1, ABTB3, SETBP1, GNE, TFCP2, YIF1B, ZNF76, TRIM37, MRPL24, RGS12, IFT80, ZDHHC12-DT, HCFC1R1, ADAMTS19, ABHD18, CEBPD, CANT1, CAMKK1, HYKK, GPRIN1, WARS1, H3C12, COL1A2, CDC20, ALG12,
USP40, STC2, ARID4A, TSSC4, ATP8B3, TPM3, SDK1, IQCC, FRYL, EMP1, CMTM4, SMPD4BP, DHRS7B, COPG2, NDUFS6, AURKA, TAF1, OSTF1, SNX25, HFE, FABP4, DESI1, IREB2, PLXNC1, GPBP1,
GEN1, WDR31, ESPL1, MRPS2, RAB32, STK36, LMNA, RBL1, UGGT2, TCF12, NUDC, ZC3H7B, ASAP3, UBE2L3, SLC33A2, IVD, NUBPL, EPS15, SIM1, RANGAP1, EHBP1L1, CARS1, TRPC6, ALDH2, TENT5C,
GRB10, MCTS2, RAD51, LOC105376156, ATL3, MEGF9, SOCS6, SNRPA1, TMEM106A, TRMT11, SFXN5, ANKRD36B, CBFB, TRIM34, NALF1, TMCO4, PPP2R3A, GSE1, SEC24D, TTTY14, LRRC42, SP110, PEDS1, SSH1, DAB2,
NDOR1, RNF152, ZNF544, EYA4, DCTN4, SUGT1P4-STRA6LP, KLF10, NUP98, DCAF5, BICC1, SPDL1, TCTN3, ZNF575, MED15, RNF144A, HERC2P9, PEPD, MXD3, SEPTIN11, PLK4, NFE2L3, ITGB3BP, UQCC3, SLC12A9, DPM1,
MRPL37, NUP62, MAP2K4, CHMP3, SH3PXD2A, AMIGO3, NASP, SEC61A1, OPA1, DEPDC5, UPF1, MECR, KATNAL1, SMAD3, MSH5, LPIN2, GTF2E2, TTC4, DOCK11, PPM1M, PLPP3, RECQL4, ZNF697, INO80E, ZSCAN26,
RPAP3, PLEKHF1, SKIC8, LIMCH1, SSU72, DTYMK, MBTPS1, LYSMD4, MYO5A, CD44, MIR574, PYCR2, LRRC8B, PLEKHG3, PCTP, EMX2OS, LIMS1, ERICH1, ENTPD7, HDAC6, FBH1, GRK6, SLFN5, USP30, LOXL4,
CPNE1, PRDX6-AS1, IPO13, RRP7A, GNPAT, MTURN, DBF4B, CAPN10, RHOU, DIP2A, AGRN, SPA17, MIRLET7BHG, SREBF1, THOP1, USP48, PXYLP1, URGCP-MRPS24, ACKR3, CDCA7L, CCNY, BTAF1, UFSP2, NR1D2, MRPS28,
CHURC1-FNTB, FHOD3, PIGBOS1, ORC3, AK2, CPXM2, LINC00467, PRTG, PITPNC1, ENPP2, HMGXB4, ZSWIM8, ZNF875, PI4K2B, AFF4, PSAT1, C2CD5, MAPK1, ACSL3, SIPA1L2, CLMB, TUBA1B, KATNIP, IQCN, MREG,
DLG5, ATP1A1-AS1, GSN, TCF3, SLCO4A1, NSFL1C, RAB18, SUCLG2-DT, PPP2R5C, SFT2D1, UPRT, ADAM10, DZIP1L, RFT1, COL5A2, NF2, CADM1, PIK3C3, ITPKB, DSCC1, HDDC2, CENPH, CREM, STRBP, HMGA2,
PPP4R1, FANCM, SPAST, ATP5MC1, PMP22, CCDC89, CHST7, PROSER3, LOC101927055, PPP1R13B, CDK14, C1QTNF2, TMEM184B, FARP2, COX20, POLR2J4, CDKL1, TRAM1, HECTD4, MOB3A, IQGAP3, MCM7, TMOD2, CIAO3, SETD2,
CEP78, MPRIP, H2BC4, ANAPC4, CNRIP1, ACTR10, MED22, FBXL18, SLC16A7, AMBRA1, KRTAP1-5, ZNF626, LPCAT4, CENPQ, ATXN7L1, DENND3, CCDC120, GLIS3, DLG3, SIL1, MCCC2, SOX7, PLA2G15, RHOA, RBMS2,
ARFGEF2, MORC3, PBX1, VPS45, SOX13, ABCC2, NHSL3, CROCCP3, CALR, DNAL4, H2BP1, CDCA2, MYO1B, DDX19B, CDKN2B-AS1, GORASP2, MRPS17, MARF1, DIAPH2, DOCK5, NUMB, KNSTRN, SGSH, CAMTA1, EXT1,
MLLT1, PPP6R2, ZNF737, TSC2
